Gene list: Tributyltin
Species: Homo sapiens
Database: Enrichr library LINCS L1000 Chem Pert Consensus Sigs
Set type: genes differentially expressed after treatment with a drug or compound
Resource: https://maayanlab.cloud/sigcom-lincs/#/Download

Up-regulated or higher (244):
ABAT, ABCB6, ACTA1, ACTC1, ADCY1, ADIRF, AKAP12, AKR1B10, ALDH4A1, ALDH8A1, ALPG, AMDHD2, ANK2, ANP32E, ASXL2, AZU1, BAG2, BEX1, BLNK, BMP2, BTG1, BTG2, CALML3, CAPG, CAPN6,
CBR3, CD74, CDH1, CDH3, CELSR2, CENPU, CHI3L2, CHRDL1, CLC, CNN1, COL14A1, COL4A6, COL9A3, COPS7A, CPA3, CRISP3, CRNN, CRYAB, CST3, CUX2, CXCL14, CXCL3, CXCL8, CYBA, DACH1,
DBN1, DEFA4, DEFA5, DEFB1, DES, DIRAS3, DIXDC1, DKK1, DLX5, DMPK, DNMBP, DUSP5, E2F2, ECHDC2, EGR1, EGR3, ELANE, ENO3, EPCAM, EREG, FABP7, FAM117A, FAM131A, FAM234B, FHL1,
FHOD3, FOS, FOSB, FOSL1, FRY, FXYD6, FZD5, G0S2, GAD1, GMPR, GNL1, GPER1, GREB1, GSDME, HBEGF, HELLS, HGS, HLA-DMA, HLA-DRA, HMGB2, HMGCS2, HMGN5, HOMER1, HSPA2, HSPB8,
ID4, IGF2BP3, IGSF1, IL17RB, IL6, IL7R, INTS1, IRF8, ISG15, ITFG1, ITGA7, JARID2, KANK1, KCNJ16, KCNMB1, KCTD5, KHK, KIF14, KLHL21, KRI1, KRT15, KRT19, KYNU, LCN2, LEFTY1,
LIN28A, LMOD1, LONP2, LRP8, LTBP3, LTF, LYST, MAOA, MAOB, MAST4, MATN2, MCCC1, MCM7, MICAL1, MS4A3, MSX1, MT1M, MYL4, NANOG, NAV2, NDRG2, NEMP1, NES, NOP2, NR4A1,
NR4A2, NT5E, NTRK2, NUSAP1, OLFM4, PAN2, PARP8, PDZK1, PDZK1IP1, PEG3, PGAM1, PHF1, PHIP, PHLDA2, PILRB, PIPOX, PKP1, PLBD1, PLCB3, PLPP1, PLPP3, POLG2, POU5F1B, PPFIBP2, PPP1R1A,
PPP1R3C, PRTN3, RAB38, RAP1GAP, RGL2, RGS5, RHOBTB3, RNASET2, RNF128, RRM2, RRP12, RSRC2, S100A12, S100P, SALL1, SALL2, SATB2, SCGB2A2, SCUBE2, SEC14L2, SERPINA1, SERPINA3, SERPINB2, SERPINI1, SGSM2,
SH3BGRL, SLC24A3, SLC3A1, SMARCA2, SMOX, SMTN, SORBS1, SORD, SPAG5, STC1, STK26, TBX3, TCN1, TGFA, THAP11, THBD, THBS4, TLE2, TLR4, TMPRSS11E, TMT1A, TNC, TNFAIP6, TPBG, TPSAB1,
TPSB2, TRAF3IP2, TRAP1, TRIB2, TRIP6, TSKU, TSPAN7, TSPYL5, USP11, USP20, VEGFA, VGF, WEE1, WNT5B, WSCD1, ZBTB20, ZC3H4, ZNF331, ZWINT

Down-regulated or lower (244):
ITGBL1, SSR3, TAGLN2, NNMT, CEMIP, SNCAIP, EIF2S3, LAMA3, IFITM2, ERLIN2, PLXNC1, MARCKS, KRT7, CAMLG, FBN1, RABAC1, FZD6, PSMD10, CFTR, TMPRSS4, ARHGEF3, SLPI, NXN, PTGER2, COLEC12,
PLEKHF2, HOXD1, MECOM, GZMA, RBM3, SPON1, TMOD3, ANXA7, PXDN, CERS6, TRAPPC3, NMT2, TRAM1, RIN2, PLEKHM1, GIMAP6, CLIC5, WIPF1, LY75, DDHD2, HOXB2, IFITM3, PAEP, IFNGR1, RARRES1,
FAP, MTUS1, TIMM9, REXO2, PDHB, PTDSS1, ARF4, PPP2R3C, NID2, RIOX2, RCBTB1, IL18, COL8A1, AHNAK2, MMP11, HEATR1, CEACAM5, FGG, VCAN, CD99, PHF20, EFNA1, SST, UTP20, CTDSPL,
FBN2, LY96, GOLM1, EVI2A, TSPAN6, HYOU1, HOPX, ACTB, MSLN, DSC3, HSPD1, LRRC37A3, EPAS1, EXPH5, MED6, CDC42, HACD2, HOXB7, FOXO1, CCDC6, LY6E, PLPBP, OSBPL1A, SPARC, AIF1,
SLC25A6, MED4, ALG5, BTBD3, YWHAB, FNTA, FXYD5, CNIH1, KCNN4, EFEMP1, SEMA3C, VPS26A, DCN, FLRT3, FN1, THBS2, GIMAP4, OXA1L, SLC12A2, LAMA4, COL11A1, TWIST1, BNIP3L, MS4A4A, MRPS2,
F2R, SCNN1A, MSMO1, UFM1, CPM, USP1, KLK10, PPP4R1, MMP10, CYP4B1, PDLIM2, GAS1, ALCAM, ST6GALNAC5, PDZD2, TGFBR2, DRAM1, CD52, RFK, RHOA, PLXND1, LIPA, KCTD12, MUC5B, CD55,
DHCR24, LPIN1, BPIFA1, MFAP5, CLDND1, ORMDL2, MRPS16, LIMS1, DPYD, SHB, CCNG1, NPTX2, OSMR, KRT17, TMEM165, IARS2, RGCC, CTSS, KLF5, ZNHIT3, POLR2L, STAP1, MGAT2, LSM1, COL5A1,
PEG10, GLS, CD164, ACTA2, TIMP3, CLTC, SLC31A2, TSC22D3, MMP2, PRDX1, THBS1, CLDN10, MUC16, CD163, SDC2, TWSG1, PIEZO2, MBD2, COL3A1, TIMM13, MUC4, GNPTAB, SCEL, EIF3I, CP,
ACAT1, ADGRG2, SLC25A46, LZTFL1, RFTN1, DLST, SLC44A4, LAMB1, SQLE, S100A8, CD300A, PPA1, COL10A1, BCAT1, GNAS, EIF4EBP1, EXT1, SCARB2, PCSK6, OPN3, CCN2, DYNLT3, DHX40, CRK, ARHGAP29,
SAR1A, MAGT1, SEC23A, SUPV3L1, CTNND1, USP22, GLB1, SRP72, MSR1, LOX, RCN2, ZNF217, MDFIC, ADAM10, SGCE, DCK, LPAR1, GTF3A, GNLY
